Cell-essential genes in SK-N-MC
Homo sapiens, BioGRID ORCS

To identify gene hits at an FDR < 0.05, ORCS estimated FDRs for the CERES Avana dataset using customized gold-standard positive and negative sets of genes. The custom positive set included genes essential in at least 90% of cell lines in both the CERES Avana dataset (PMID:29083409) and the 10 lines included in Bertomeu et al. (PMID:29038160). The custom negative set included genes essential in zero cell lines from one of the two datasets and in <=10% of the other dataset.

Cells: SK-N-MC (Neuroepithelioma Cell Line)
Setup: Timecourse, 21 Days
Phenotype: cell proliferation
Library: Avana (CRISPRn, knockout, Cas9)
Format: Pool, negative selection
Genes scored: 17670
Analysis: CERES
Hit criterion: Score.2 (FDR) < 0.05
Study: Meyers RM (2017), PMID 29083409

Hits (1772):
RAN, TBC1D3C, WEE1, SS18L2, TXNL4A, MYC, PSMB6, RPL37, CHAF1B, RRM2, EEF2, PAFAH1B1, PSMD7, POLR2L, RPL9, RACK1, KIF11, PSMA3, PSMD14, HAUS1, ZMAT2, SPC24, CDC5L, CDC123, PSMB3,
EIF2S1, DPAGT1, DONSON, NCAPG, COPB1, POP5, RPS20, LUC7L3, POLR2J, POLR1C, SARS1, NIP7, FARSB, CPSF4, MASTL, RUVBL1, GINS2, POLR2I, ATP6V0C, BUB3, RPL4, HNRNPK, CDCA8, PRPF38B, RPL23,
PSMA6, RPL12, SNRNP200, RRM1, CDC45, SNRPD1, SNRPF, AARS1, MED11, H3C15, PLK1, FAU, MMS22L, TXN, LSM2, CDC27, MED30, DDB1, SNAPC3, BUD31, TOP2A, ESPL1, WDR43, RBM8A, THAP1,
TARS1, EIF3A, SNRPB, PRELID1, PCNA, NCBP2, TUBB, DAD1, CLNS1A, RNGTT, PRPF8, RNPC3, SF3A1, NARS1, DUT, RPL18, SNAPC1, GEMIN5, CDC23, CCT3, PCBP2, RPAIN, XRCC6, XPO1, TSR1,
RFC2, POLR3A, POLR3K, SNW1, DBR1, RPS11, TIMELESS, TRMT112, SFPQ, RPS29, UTP4, CENPW, PHF5A, PSMA1, HNRNPH1, NSF, PCBP1, SYS1, GINS1, SNRPA1, YARS1, CDK1, CHMP6, PRPF19, RPS28,
SMU1, TAF6, SRSF7, CDC7, FCF1, ANAPC11, VPS25, POLR2A, NFS1, CDC20, PUF60, RPS6, RPL11, CDK7, SMC4, RPS24, ATP6V1B2, POLR3H, COPA, TBC1D3H, ANKLE2, RPL24, ISCU, RFC3, SRBD1,
RPL10A, PSMB4, KPNB1, POLE2, VCP, RPA1, NEDD1, AURKB, EIF3E, SNRPE, NUP93, PSMD6, PSMB5, RPS13, WDR82, NUP43, HSPE1, CLTC, COPS6, DTYMK, ZPR1, NDC80, NOP56, AIRIM, HSPA9,
SMC2, KARS1, CIAO3, DNAJC17, RUVBL2, TMED7, RPS15A, RPP21, SAP30BP, SF1, PPWD1, ARCN1, SBDS, DHX37, POLR2D, CCT4, HAUS5, NUF2, UBE2M, PSMD4, EIF3CL, SRSF11, SNRPG, ETF1, CDC16,
WDR77, CFAP298, SEPHS2, BUB1B, MIS18BP1, HNRNPC, DYNC1H1, DDX49, EIF3H, ORC6, XAB2, SNAPC5, PSMD3, DDX41, INTS3, UBA2, PSMA2, LRR1, NUDT21, RBM25, ARL2, RAD21, ATP2A2, RSL24D1, CHMP2A,
PRPF38A, BIRC5, POLR2C, GPN3, ACTL6A, RABGGTB, MCM5, EMC3, RACGAP1, KIF18A, DDX56, LTO1, SOD1, GUK1, SEC13, SF3B4, RPS3A, COPB2, RBM22, RPS3, SMG1, RPS9, POLR3B, LSM8, ATP6V0B,
SMC3, POLR2B, WBP11, SF3B1, ALG11, RAE1, NEDD8, SNRNP25, SRSF2, BRF2, TRRAP, BUD23, SF3B5, DARS1, SLC39A7, ECD, SBNO1, COPS5, NELFB, DYNC1I2, PSMA4, HNRNPM, MCL1, INTS11, SF3B3,
INTS9, TRAPPC1, RPS19, DTL, EIF5, PDRG1, RPS8, ALG2, HAUS6, PELP1, NXF1, COPE, RABGGTA, ZNHIT2, DHX15, CDC6, THOC3, DNM2, ZBTB35, KIN, PHB1, SULT1E1, MAK16, ATP6V1A, ILF2,
SUPT5H, DYNLRB1, GPN1, SNRPC, DDX47, COPS3, TRNT1, RAD17, YRDC, COG3, PMF1, QARS1, RPL32, WDR18, SMN2, RPL27, NUTF2, THOC7, CENPK, ALDOA, PCF11, NOP58, ATP6V1F, LSM3, RPL8,
PMPCB, SRSF3, NAE1, GTF2B, EIF4A1, TPX2, NOC3L, U2AF2, CHEK1, ECT2, SF3A2, XRN2, CIAO2B, EEF1A1, PDCD2, SAE1, RPA2, POLD3, MAD2L2, CWC22, USP5, SSRP1, CSE1L, SSU72, SUPT6H,
EXOSC8, ELP3, EWSR1, ZNF830, TIMM10, URB1, PAK1IP1, TAF5, CENATAC, TBCA, HEATR1, PPP1R8, SRP14, RPL14, MTBP, SNAPC2, OSGEP, PRC1, PFDN2, CHMP4B, GINS3, DHDDS, SDE2, TAF1C, NMT1,
RPS16, TONSL, EIF1AD, LONP1, CKAP5, CTCF, MTREX, SEC61A1, MCM7, WDR75, CACTIN, UTP15, LYRM4, ZBTB11, DHX8, PMPCA, RPLP0, PSMA5, NUP133, RPAP1, SNRPD2, TAF8, CDC42, PRPF31, SLU7,
UTP20, ARMC7, ST20-MTHFS, TBCB, PSMC5, POLE, TRAPPC4, IK, RPS25, NUP88, RPL13, GTF2A2, RPL5, ELOB, SMNDC1, RPL26, RPLP2, SMG6, LSM7, CTNNBL1, NACA, RPL7A, NOP2, COX17, YARS2,
ATP1A1, EIF2B3, AFG2B, PRIM1, UBL5, MED8, RPL19, DHPS, ANAPC4, SNU13, PPP2R1A, TERF2, DSN1, CDT1, CNOT3, CCNA2, SUMO2, SEM1, EXOSC2, ATF4, RPS18, CHERP, RMP64, CENPH, IPO11,
PSMG4, SNRPD3, CSTF3, U2SURP, SF3B2, UBTF, SLC7A6OS, KIF23, KANSL3, PLA2G10, POLR1A, SF3A3, YKT6, RPN1, RPL15, POLR2E, RBBP5, EIF3D, EXOSC6, YJU2, MIS18A, CCT2, U2AF1, DDX55, MED4,
MRPL21, ELP1, GEMIN6, PPA1, EIF3B, RPL7, HDAC3, SUPV3L1, FAM86B1, TUT1, ZMAT5, DCTN6, DHX33, METTL16, SPC25, CDK9, SON, CENPN, RPL27A, SCFD1, GGPS1, MST1, MMS19, GTF2E1, CIAO1,
EIF3G, EIF3F, CUL1, RPS14, RPL31, RRP15, TUBGCP2, PRMT1, RPL18A, PSMD1, WDR12, MED26, ERH, PSMD11, MARS1, INTS5, PSMA7, ELL, MNAT1, GCN1, WDR74, NUS1, GINS4, DDX54, PDCD11,
DDX10, OR4F4, TANGO6, RPL23A, RPP40, NOB1, PFDN1, ANAPC2, RBM39, GTPBP4, PRPF6, WDR5, RAD51, EIF3M, CARS1, POLA2, RPS27A, GTF2E2, HAUS4, PAM16, CHAF1A, PSMC6, TRIAP1, FEN1, RPL17,
LETM1, FNTB, COPG1, NOP10, RRN3, UBE2N, ARIH1, SNRNP35, MDN1, KRI1, GRPEL1, RPL35, PSMD13, GPN2, EEF1G, CAPZB, POLR3F, BUD13, DNAAF10, CHMP7, PWP2, GTF3A, TUBGCP5, SNRNP70, YEATS2,
NHLRC2, HYOU1, SRSF10, CDC73, GNL2, CUL2, TUBG1, IPO7, USP36, CPSF2, CSNK2B, MED1, RNMT, CRCP, FBL, NIFK, SRSF1, TOP3A, RRP12, SUPT16H, RNF4, DPH6, INTS4, UFD1, BYSL,
RPL6, PI4KA, TARDBP, RPA3, GEMIN4, NVL, IARS2, SRP54, PABPN1, NOL9, EIF4A3, SPOUT1, RCC1, AK6, TCP1, CCDC86, TINF2, UBE2I, SETD1A, NSMCE1, XPO5, MED6, DPH3, SENP6, TICRR,
EBNA1BP2, PPP4C, POLD1, GARS1, RBM48, STX5, TWNK, TARS2, CPSF1, TOMM22, IMP3, ZRANB2, NAA50, INCENP, SACM1L, NOL6, URI1, DDX42, SMG5, CIAPIN1, EPC2, SAP18, NELFA, BORA, MCM2,
HARS1, FMC1-LUC7L2, PAXBP1, SRP72, NOTCH2NLA, PTPN23, YPEL5, TOMM20, SMG7, NOL10, RBM17, PPP1R2, WDR55, COX7C, DDX27, CCT5, HSPD1, ATP6V1D, MFAP1, IRS2, TBCD, NMD3, USP8, VPS33A, ACTR2,
EEF1B2, KAT8, CENPT, RPL36, NUP205, MED7, WDR7, BRF1, THOC1, BOP1, PSMG3, CDK2, RBM28, TOPBP1, ANAPC1, PRMT5, GAPDH, AURKA, RAD9A, RPN2, BRIX1, METAP1, TUBGCP4, GOSR2, PCID2,
RGPD6, MRPL4, TBCC, RPS23, ILF3, ACTR6, NOP14, EIF5A, GPS1, PGAM1, NRDE2, SUGP1, COPS8, VPS28, PSMC3, PELO, NCAPD2, YJU2B, GLRX3, NDOR1, SASS6, PHB2, SDHD, RPS15, EPRS1,
OTOP1, METTL14, PABPC1, BRD4, NUP85, CHCHD4, POLR1B, BCL2L1, LSM6, ACTR10, EIF3I, CLP1, POLR2H, MCM4, TRAPPC11, NAA15, TNPO3, TMA16, NUP107, DHX9, FOXD4, LSG1, RPS5, MED28, RPS17,
EXOSC3, ESF1, TPR, ZNF676, ISY1, IFITM3, SETDB1, MRPL57, WDHD1, UBAP1, RPS2, HSPA5, RPL37A, ABCE1, RUMY2, SKA3, DDX19A, PFDN6, PSMD12, CWF19L2, CDC37, PRPF3, NPLOC4, ELP6, PSMD2,
NOC4L, LSM4, STX18, IARS1, AAMP, MIOS, HAUS3, PRRC2A, NSMCE3, NRF1, NSA2, HINFP, RBM14, TRAPPC8, COG6, POLR2K, TOMM40, INTS1, VMA12, BANF1, H2AC20, RPP30, POLR3E, UBA3, CRNKL1,
RPL3, ELAC2, NUP214, COPZ1, PPP1R12A, KCNE2, VPS41, NUBP1, TXNRD1, TAF7, NCBP1, RPAP3, FAM133B, LARS1, VARS1, CTU2, ING3, EIF4E, NDC1, OIP5, XRCC5, NAA35, PAF1, GBF1, POLR1F,
NOP16, MAGOH, INS, SYMPK, H2BC11, MRPS21, PPP2CA, AQR, UBR4, SEPSECS, MEPCE, RPL38, CCDC174, PRPF4, BMS1, GRB2, PSMB7, PKM, TTI1, TAS2R10, SHQ1, UTP3, TRAPPC3, AFG3L2, TIPIN,
CNOT1, E4F1, MPHOSPH10, UPF2, IPO13, PFN1, CTDP1, AFG2A, MED17, CCNH, TICAM2, TTC27, SLC38A2, MIS12, ACTR1A, DDX23, RMI1, PPP1R15B, RBBP4, CHORDC1, CRLS1, NAT10, SART3, TMEM258, NKAPD1,
PSMC2, CINP, ATR, TAF10, RFC5, SEH1L, RPP14, MED9, CTR9, ZBED11, ABCF1, PES1, NPM1, FIP1L1, GNB1L, SEC63, CDAN1, TTK, NDE1, INTS8, DBF4, AHCTF1, DDOST, ATP6V1C1, NDUFS5,
RPL7L1, PTCD3, RPS12, RNPS1, CDK11A, COG4, RBAK-RBAKDN, COPS4, TPT1, EXOSC10, ERCC2, POLD2, PPP1R10, KAT5, EXOSC4, FAF2, MRPS5, ELP5, KIF14, SNUPN, MTOR, EIF6, ORC1, ROMO1, VMA22,
TBL3, RPAP2, EFTUD2, TMEM240, CHMP5, RSL1D1, RPE, RTCB, MLST8, NCAPD3, RPLP1, SNF8, KCMF1, WDR25, HNRNPU, RANBP1, NPAT, RPSA, EIF4G2, GRWD1, TIMM23, MVD, PPIH, NUDT4, EIF2B4,
ORC4, NBPF3, KTI12, CLK2, MRPS11, UPF1, SKIC8, TSEN54, VPS51, MTRNR2L8, ANAPC5, NUP160, SPCS3, RIOK1, PPIL1, TBCE, SNRNP27, RPL34, ABHD13, WARS1, UBE2H, CSTF1, PPAN, ATP6V1E1, RBM19,
DDX24, NAPA, PHAX, NSMCE2, POLR2F, ATP5F1C, DDX59, MARS2, TPRKB, TMEM167A, MRPL43, TRAIP, SRRM1, CDIPT, MRPS34, GTF2H4, CBLN1, CHD4, TSG101, LST1, NLE1, CFAP20, VPS13D, HNRNPUL2, DICER1,
ARFRP1, VIRMA, ZC3H8, ZNF207, ESS2, H3C13, KDM2A, EFL1, MRTO4, PSMG2, PSAT1, FERMT2, CDC40, NFRKB, 729574, SRPRA, ALG1, MRPL10, ANAPC13, EP400, PRRC2C, PIK3CA, FXN, NFYC, ZNG1B,
PLRG1, MCM3AP, ALYREF, SLC35B1, COG2, MBTPS1, WDR3, CNIH4, VHL, CLSPN, USP7, NUP54, DENR, BCLAF1, COXFA4, WDR48, POLR3C, UQCRH, ZFC3H1, CCT8, PSMB2, RRS1, DMAP1, MED19, BANP,
GTF3C6, MCMBP, MAT2A, DNAJC9, ALG1L1P, EIF2B2, NUP35, SMARCB1, EIF2B1, CFL1, DDX51, TLN1, TUBGCP6, ATP5F1D, RNF168, ALG14, SNIP1, CHTOP, PIK3C3, INTS6, PGS1, EMC7, KNL1, ATP5MF, AARS2,
UTP18, DCTN5, PTPMT1, IMP4, ADSL, COPS2, EIF4B, RPS27, RANBP2, ATP6V1H, ISCA2, INTS7, SGO1, POLR2G, COX5A, ZNF492, LRPPRC, WNK1, EXOSC7, GSTT2B, SART1, PDAP1, CMTR1, OR4K1, EXOSC5,
ATP1B3, TFDP1, NPIPA1, DNAJA3, HOXC10, ATP6V1G1, ADAT2, PPIL4, MED22, MRPL33, RBBP8, CENPA, VMP1, NOL8, PPIL2, SLC2A1, LRRC1, MED18, CMPK1, USP37, MOCS3, TEDC2, ATL2, SDHC, TTC1,
TEPSIN, MRPS23, JAZF1, GTF3C1, TTF2, RAB6A, ARGFX, GMPPB, RAD51D, GPX4, HJURP, ZNHIT6, DNAJC8, EEF2KMT, SYF2, TUBD1, SOD2, DR1, PGD, USPL1, RHOQ, EMC1, PPP6C, ZNF253, PFDN5,
EIF4G1, RTEL1, UBR5, ZC3H18, DDX46, NOLC1, BDP1, ELOA3BP, HMGCS1, PLK4, RNF40, TM9SF2, NBAS, SNRNP48, APC, YEATS4, MRPL27, SEC61G, RARS2, TACC3, PPIA, DDX18, MRPL45, NUP62, GTF2H1,
MED31, ATP5F1E, GTF2H2C, CEBPZ, PYROXD1, NUCLEOLIN, SNRNP40, URM1, YY1, RAD1, DAP3, SRFBP1, CCNL1, EPOP, HNRNPCL1, CCAR1, PRELID3B, ZNG1E, MRPL14, AP2S1, NUP155, RFC4, TIMM44, DDX11, UNC50,
STUB1, DDX5, TUSC2, ARF6, SKP1, SLC25A26, ZCRB1, PKMYT1, MARCHF5, DCTN2, WDR24, LYRM2, GPI, XYLT2, RIF1, TSEN2, PALM, PTPN11, RPTOR, UBE2J2, RNF19A, HARS2, LSM11, ZNF468, PNPT1,
VPS18, SCAP, NFYB, FDXR, SP2, SARNP, PIAS1, DCTN3, DDX21, UBE4B, MRGBP, NUP98, FASTKD5, MYBL2, METTL3, NCAPG2, BRCA2, CPSF3, POP1, LENG8, RPS7, KANSL1, TTI2, COG1, CFD,
FBXO5, TPI1, LRRC37B, EDC4, MRPL39, HSD17B12, CCDC59, C1D, AATF, TBL1XR1, CBLL1, TFB2M, ANKRD20A2P, UBE2L3, TIMCC, VPS35, TEX10, RTRAF, MRPL18, HECTD1, KRR1, KRAS, NAA20, KRTAP4-2, NPEPPS,
SKP2, PRPF40A, RPF2, E2F3, PEX11B, SURF6, POLRMT, KANSL2, PSTK, SREK1, CEP131, OR4F21, KRABD5, H2AZ1, DIS3, SNRPB2, CAB39, CKAP2, CCND1, PNN, VRK1, GOLGA8K, UBE2K, MCM3, CENPX,
CCNK, NHP2, JMJD6, AQP7, CCT6A, ASCC3, RPL36AL, SIN3A, NAPG, TMX2, SRF, CEP192, BRD2, ZEB2, MAD2L1, URB2, SMC5, NCKAP1, MRPL53, ICE1, HNRNPL, ZCCHC9, RCC1L, NSD1, TAMM41,
PREB, CENPC, SMARCE1, MRPL55, RBM42, FARSA, E2F6, DNM1L, AP2M1, SUGT1, RNF8, ELOVL1, PPARGC1B, ASNSD1, SPRTN, MRPL34, LSM12, PRPF39, CFLAR, RAB4A, DDX6, SKA1, SRP68, GTF2A1, ZNF816-ZNF321P,
UBA5, TGS1, NR2C2AP, LTV1, RAC1, PI4KB, TSFM, RAB7A, KLC2, TAF2, PC, FAM25G, GABPA, TOP1, HSF1, INTS12, EMC4, BCAR1, CFDP1, ACTR8, ZNF559, LIPM, UBE2D3, RANGAP1, RAB23,
PUM1, RBM15, NCAPH, KBTBD2, DYNLL1, CEP43, MRPS7, STON1-GTF2A1L, WSB2, LCE1C, RIOK2, UQCRC2, PPP1CB, TUBGCP3, TUBB8, NDUFB4, SRCAP, SDHB, TXNL4B, WDR1, RNASEH2A, MRPL49, TNPO1, MRPS28, WDR83OS,
INTS15, GON4L, NUDC, SUGP2, EIF2S2, AKIRIN2, XRN1, SEC16A, EARS2, COX5B, TIMM13, MAU2, OSTC, ANKRD36, PRPF18, MSTO1, HMGB1, ERMN, CENPP, RTF1, SYVN1, CPSF6, UBQLN4, POLR1E, ENO1,
PEDS1-UBE2V1, RFT1, WTAP, DDX39B, SRRT, RTTN, LPA, CEP135, TFIP11, COQ4, ARL4D, SLC39A10, NELFE, YME1L1, INTS2, ZNF407, TNNT2, METAP2, CAND1, REXO2, UQCRQ, BRMS1, LAMTOR3, UQCRFS1, ZBTB17,
FBXO42, SGF29, VARS2, RTF2, WDR70, DRC11, LAMTOR4, TM2D2, STAMBP, ASF1B, ARPC4, PABIR1, TFAM, UQCRC1, CUL3, THAP11, RBBP6, NISCH, SPDYE2, SF3B6, PSME1, INTS14, SRP9, YTHDC1, GTF3C4,
ERP44, CSH2, HYPK, C9orf78, SRP19, NDUFA6, ARGLU1, WAC, SMG8, IER3, MED20, HIRA, NOL7, DDX52, MT2A, NPIPB5, ZNG1C, COG8, PSMB1, RAC3, MRE11, ZNF469, NDUFB8, PPHLN1, TTC4,
SDHAF1, UBE2O, FBXO47, C11orf65, GMPS, PHF12, KHDC4, MTPAP, CAST, PRKRA, FAM229A, TAF1B, NOM1, TRMT10C, POLQ, TSEN34, SPDL1, LTB4R2, OR11H1, FZR1, MRPL3, MRPL13, NBPF15, TRMT5, DNAJC11,
PSMF1, AGAP6, PPP2R3C, MRPS24, MYH9, ZGRF1, MRPS22, OR5AS1, EIF3L, PALB2, CNOT2, SPCS2, STRAP, GGTLC2, MRPS14, TOE1, CCNB1, LARP1, MRPS12, NCAPH2, MOK, ZWINT, GTF2H3, NME5, TRA2B,
NSL1, FDPS, USP39, THG1L, UTP11, GLE1, SLC9B1, H2BC6, PPA2, UTP23, KRT8, HK2, BRCA1, TMEM39B, FOXD4L6, FPGT-TNNI3K, RPS19BP1, PPP1R7, SEC61B, PNKP, TFRC, UXS1, SUPT4H1, PWP1, BARD1,
TP53RK, FBXW11, PHF23, SMCHD1, FIBP, WDR46, EIF2AK4, SKAP1, MRPL2, SINHCAF, POLR3D, RPL26L1, NAA25, PIK3R4, PDPK1, GTF2F2, NRBP1, SUCO, VPS54, BTF3, PTCD1, HLA-C, PDCD7, GSPT1, EXOC3,
UQCRB, GNPDA2, NFATC2IP, H2BC21, WDR59, BLTP2, MCM10, WDR73, MRPL38, GPX8, XRCC3, EEFSEC, CCT7, CCP110, ATP5MC1, CBX1, MRPS35, YBX1, POLG2, KNTC1, MRPS16, MRPL1, MTERF4, WDR26, LRRC37A3,
PFDN4, SCNM1, HMGN2, UBC, CDK12, GTF3C5, MRPL12, TRAPPC5, RPL41, KRTAP5-7, MUS81, TXNDC17, NDUFS3, LIG4, CHCHD2, MRPL16, TUBE1, RSRC2, ACSL3, PDCD6IP, REV3L, FAM32A, TADA2A, SRSF6, GTF3C2,
NDUFB6, ZNF551, ALG12, TLCD1, EEF1AKMT2, ORC3, RPL29, MRPS27, CYP4F11, CTAGE9, TUBA1C, HNRNPA1L2, MAPKAP1, COA7, DCLRE1B, POLR1H, KLHL11, USE1, ARF1, H2BC13, TMED2, WDR83, OR4A47, EIF3J, KCNK4,
TSLIG1, EIF2B5, LINC02875, TOX4, H2BC4, IFITM2, SNAPC4, NBPF11, RFC1, PPP1R3E, MEIOC, ITGA4, RICTOR, C8orf33, TUBA1B, COQ2, PPIE, RCN2, SLBP, PPP1CA, VPS72, DCUN1D1, C1QTNF4, RPS21, CEP152,
OSBP, FBN3, EIF4E2, ISG20L2, ADAMTS10, MRPS25, 10896, HGS, DYRK1A, RBM4, XRCC2, DPH1, CYC1, SDHAF2, BNIP1, DNAAF5, NT5C, BPTF, MGA, SFSWAP, CHTF8, NUP153, RPL17-C18orf32, YAE1, EXOSC1,
PRORP, BOLA2, DPH2, HES7, MSH3, CNOT9, PREX1, HNRNPA0, CASC3, SFXN1, STARD7, KRTAP10-1, MZT1, LARP4, EIF1, FAIM, NDUFAB1, OR7A17, KEAP1, TRIM46, GOT2, PDE12, WDR33, ICE2, MCM6,
CDC26, STRIP1, FARS2, PLGLB2, GNG3, ATRIP, H2BC18, TVP23C, SPATA31A5, MRPL9, FRG2, ACIN1, WAPL, MVK, HSPE1-MOB4, SARS2, ZNF335, DPPA5, UFM1, SMIM7, RNF17, C1QBP
